Gene set: CPC006 SW480 6H-salermide-120.0
Species: Homo sapiens
Database: Enrichr library LINCS L1000 Chem Pert
Set type: genes differentially expressed after treatment with a drug or compound
Resource: https://clue.io/

Up-regulated or higher (76):
DICER1, NR0B1, TCF3, KCNJ12, CCNC, OGT, UTP14A, SLC25A4, PHC1, CCDC59, KBTBD2, PRNP, HSPG2, NR0B2, PATJ, HDC, EID1, CD40, EIF4B, CXCR5, ADH5, IFT81, RAI14, YRDC, LHCGR,
HAVCR1, TANC2, ARID4B, INHBE, HSPH1, APMAP, SLC27A3, ITGA2B, HTR5A, BTD, INTS9, MELK, WNT7A, ARL6IP1, NCR1, ACO2, NRP1, CRBN, CPD, XPNPEP2, RBKS, BRD3OS, NEU2, ZNF329, PRCP,
COCH, KLHL9, AAK1, DNM1L, CD44, DNTTIP2, TM4SF1, C11orf71, KIAA0485, CHML, CHD8, IL16, FOXC2, PIP4K2A, ITCH, LDLRAP1, HTRA1, IGFALS, CELSR1, CDH3, BCLAF1, STX1A, CAMKV, POLR2I, NRXN2,
LAP3

Down-regulated or lower (53):
- AKR1C1 (aldo-keto reductase family 1 member C1)
- AP3S2 (adaptor related protein complex 3 subunit sigma 2)
- APOC4 (apolipoprotein C4)
- APPBP2 (amyloid beta precursor protein binding protein 2)
- AQP1 (aquaporin 1 (Colton blood group))
- ARHGAP25 (Rho GTPase activating protein 25)
- ARMC9 (armadillo repeat containing 9)
- ASH1L (ASH1 like histone lysine methyltransferase)
- ASMTL-AS1 (ASMTL antisense RNA 1)
- ASPH (aspartate beta-hydroxylase)
- ATAT1 (alpha tubulin acetyltransferase 1)
- ATP5PD (ATP synthase peripheral stalk subunit d)
- ATP6V1E1 (ATPase H+ transporting V1 subunit E1)
- ATXN7L1 (ataxin 7 like 1)
- BRCA2 (BRCA2 DNA repair associated)
- C10orf95 (chromosome 10 open reading frame 95)
- CD3G (CD3 gamma subunit of T-cell receptor complex)
- CDK5RAP3 (CDK5 regulatory subunit associated protein 3)
- CEP135 (centrosomal protein 135)
- CHD3 (chromodomain helicase DNA binding protein 3)
- COL8A1 (collagen type VIII alpha 1 chain)
- CPNE6 (copine 6)
- CROCC (ciliary rootlet coiled-coil, rootletin)
- CRY2 (cryptochrome circadian regulator 2)
- CYP3A7 (cytochrome P450 family 3 subfamily A member 7)
- DEPDC5 (DEP domain containing 5, GATOR1 subcomplex subunit)
- DHRS2 (dehydrogenase/reductase 2)
- DICER1 (dicer 1, ribonuclease III)
- DNAJC16 (DnaJ heat shock protein family (Hsp40) member C16)
- EML3 (EMAP like 3)
- FUBP1 (far upstream element binding protein 1)
- GABRR2 (gamma-aminobutyric acid type A receptor subunit rho2)
- GATA3 (GATA binding protein 3)
- GBX2 (gastrulation brain homeobox 2)
- GHRHR (growth hormone releasing hormone receptor)
- GOLGA1 (golgin A1)
- GP9 (glycoprotein IX platelet)
- GRWD1 (glutamate rich WD repeat containing 1)
- MARCKS (myristoylated alanine rich protein kinase C substrate)
- NIPSNAP1 (nipsnap homolog 1)
- NRG1 (neuregulin 1)
- NTRK2 (neurotrophic receptor tyrosine kinase 2)
- PPP1R17 (protein phosphatase 1 regulatory subunit 17)
- RAB11FIP2 (RAB11 family interacting protein 2)
- RAB27A (RAB27A, member RAS oncogene family)
- RECK (reversion inducing cysteine rich protein with kazal motifs)
- RFX5 (regulatory factor X5)
- RUVBL1 (RuvB like AAA ATPase 1)
- SEC61A2 (SEC61 translocon subunit alpha 2)
- STK10 (serine/threonine kinase 10)
- TNFRSF4 (TNF receptor superfamily member 4)
- UBE2L6 (ubiquitin conjugating enzyme E2 L6)
- ZNF862 (zinc finger protein 862)
